# BRD-K71485313

Organism: Homo sapiens
Source: Harmonizome dataset LINCS L1000 CMAP Chemical Perturbation Consensus Signatures
Set type: small molecule perturbation
Association: gene-small molecule associations by differential expression of gene following small molecule perturbation
Measurement: gene expression by L1000 assay

Increased expression (6):
- RPS6 (ribosomal protein S6)
- RPRM (reprimo, TP53 dependent G2 arrest mediator homolog)
- SCGB1D1 (secretoglobin family 1D member 1)
- ST3GAL4 (ST3 beta-galactoside alpha-2,3-sialyltransferase 4)
- LOC283683 (uncharacterized LOC283683)
- MFGE8 (milk fat globule EGF and factor V/VIII domain containing)

Decreased expression (8):
PSMD2 NLRP1 EIF2B5 SPG7 CPNE1 KLHL36 POLR2H SMARCA1
